IL36G
Homo sapiens, Harmonizome dataset LINCS L1000 CMAP CRISPR Knockout Consensus Signatures

interleukin 36 gamma (NCBI Entrez Gene Database, 56300)

Link: https://ncbi.nlm.nih.gov/gene/56300
Set type: gene perturbation
Association: gene-gene associations by differential expression of gene A following perturbation of gene B
Measurement: gene expression by L1000 assay

Increased expression (250):
AKAP8, ACAT2, LSM5, LGALS13, ID1, PTK2, NTS, YBX3, PTCH1, ADIRF, PRPF4, MGP, SNAP25, S100A10, KCNJ16, CTSH, KIF20A, ENPP2, SLC4A1, HOXC6, P3H2, KRT19, SCD, PLCB1, LGALS1,
GATM, CA2, TGFBI, MMP7, PDE8A, MTCL1, LITAF, CD200, NMU, RBM3, COQ2, SQLE, PTGER3, USP13, WIF1, LEPR, UBE2S, ADGRG2, MDFIC, PLSCR3, TAC1, TBL1X, FHL1, MAD2L1, CDC20,
TFPI2, GNG11, ALDH1A2, CRK, REG1A, PLS3, FBXO5, CCND2, ID2, OIP5, THAP9-AS1, FAM149A, PENK, PTGIS, EFCAB11, SFRP1, CXCL14, WASF1, SERPINB9, TFF1, ARG2, NEMP1, AGTPBP1, EMP2, CACNA1A,
HBB, EPS8, HPGD, MS4A1, GRB14, MKNK2, CAV2, CFD, PFDN4, WFDC2, SLC2A4RG, FBN2, CYC1, ARPP19, UCHL1, NUP85, MYO5C, HMGB1, CDKN1C, GPC4, UCKL1, ADAM9, IL27RA, GNAL, CARD10,
BEX1, PCP4, FGFR2, SLC3A1, SLC6A8, PBX1, FGFR3, STK39, DEFA5, EOGT, ENOPH1, TP63, SLC16A5, TESC, F13A1, FOXF1, EIF4G1, FAM13A, CCR7, CYP2B6, SYNM, DEFB1, COTL1, IGFBP5, GNAS,
PAX5, KANSL2, PRKCB, YTHDC2, RHOA, GRK5, HS3ST1, PROM1, SPINT2, AGPAT5, MID1, CKS1B, SEMA3F, THSD7A, AGR2, RNF128, RIDA, RNASET2, PRDX2, SPINK1, CUX1, TMEM243, DCP2, ASPH, GFOD3P,
TMX1, ALAS2, TMPO, NIPSNAP2, P4HB, TPM4, RSRP1, MMD, XCL1, TOP2A, SLC12A2, GOLGA8A, PSAT1, DEPDC1, ADCY3, PRR15L, ZDHHC17, SLC37A4, HOXA11, JPT2, RASA4, CNTN1, ADORA2B, CLDND1, CDC45,
ALDH7A1, AKR7A2, DHTKD1, SRSF7, SPINK4, BLNK, REG1B, MET, ISYNA1, NCAPD3, MPHOSPH9, ARGLU1, KIF23, CALB1, SAXO6, TSPO, PDIA3, IRF8, RPS17, TGM2, LRRC40, ATP5F1E, NUP107, LPAR1, HDAC3,
HDAC1, ARFGAP3, PGAM1, CALML4, COMMD8, AMZ2, EGLN3, DCHS1, SMC2, MEIS2, SET, RAB40B, CCNE2, COL21A1, TPM2, ACTMAP, FABP6, ANO1, HEY1, NR2C1, HGSNAT, PHYH, LEFTY1, CORO1B, STMN1,
PRPS2, INSIG1, FADS1, ZNF184, HS2ST1, FGFR1, HMGN3, SALL2, TFF3, PLEKHA1, AZF1, DDHD2, SAP30, CEP43, ZBTB18, PPA2, KCNK3, RSL24D1, DBF4, SUB1, FSTL1, GLS2, LPP, RAD51AP1, CTNNAL1

Decreased expression (249):
WDR7, CASP10, MAP7, LCN2, S100A9, NFATC3, RRAGA, AMDHD2, ENPP1, SFRP4, IFI27, LTF, SCGB2A1, NARS1, MAFB, RRS1, SCGB1D2, KYNU, TCTA, LRRC15, RSAD2, GBP1, CTSD, CHI3L1, IFI6,
SLPI, S100A8, MYH10, DSP, AGTR1, PITX3, CYB5R1, TXNL1, DNAJA3, PHLDA2, THBS1, IL32, DCN, HSPA1A, CRISP3, HTRA1, TNFSF4, CCN2, MAMLD1, TM4SF1, JMJD6, CYBB, SPRED2, AZGP1, SORT1,
AQP3, RRAGD, INHBA, MLPH, SNAI2, H2AC6, IER5, MBD2, DAPK1, PSTPIP2, EIF5A, SSBP2, CYBRD1, CEL, SCGB2A2, UGT2B28, NEAT1, CCL8, GADD45A, MICAL2, TPP1, AK4, MVP, COL11A1, MLLT3,
TDO2, KLK11, H1-2, KRT23, LSP1, FN1, LPIN1, HMGCS2, CDKN1A, ATF3, GLOD4, SCUBE2, IFI44, CXCL10, CCN5, GBP2, CXCL11, THBS2, FTH1, AEBP1, VNN1, SLC44A4, ENC1, PRG2, IFIT1,
HSPH1, PLXNC1, SLC1A1, CPVL, NBAS, CLU, ADM, ABAT, IKZF1, QPRT, KRT15, GAS1, HSPA6, F2RL1, KLK5, IFIT5, OAS1, TNFRSF12A, TNIP1, ISG15, LIF, NCF1C, OXA1L, PERP, ALOX5AP,
H2AC8, CSRP1, ESRP1, PARP12, RALA, VPS4B, SLA, VEGFC, PTTG1IP, NUDT9, IFI44L, EGR1, RUNX1, WT1, ATP6V1F, GALNT1, ATP2B4, DNTT, IL1RN, KIFAP3, SELPLG, ANTXR1, CEPT1, C5AR1, TUBA4A,
IFIT3, KLF2, GPNMB, MEIS1, LIPG, TADA2A, SCAND1, CLIC3, OXTR, SQSTM1, PLAUR, STAP2, ATP6V1D, IFIH1, BEX4, KLF5, BHLHE41, ATP6V0D1, IFI35, DEFA4, PIN4, C3, SRPX, MAST4, C1QA,
OAS3, SMAD2, TOP1, NKX3-1, H2AC25, TMSB15A, ZIC1, SGK1, H2BC5, AHNAK2, PXDN, SIGLEC1, STX3, EPYC, CEBPB, WARS1, FOCAD, ITGAM, NAMPT, CYTL1, SP110, RGS4, ESR1, FBLN5, MCL1,
PI3, ATP6V1H, SLC39A14, ATP6V1B2, CLEC7A, MFAP5, IRS1, ECM1, IRS2, SLC1A3, CYP4B1, LRRC17, CLGN, NRCAM, ARL8B, GOLGA4, CSF1, MUC16, CFB, KIF1C, ACVR1B, EHF, RHOC, USP25, RNF144A,
ELOVL5, IPO7, CD36, TBCC, TMEM140, S100A7, CRYAB, NOL3, UGT2B4, SERPINA5, RASGRP1, CCND3, WASL, TSC22D1, CHST15, RYBP, SMARCA2, COPG1, ACOX1, RANBP6, IGLL1, PFDN6, NOTCH2, HDLBP
